C-Myb Irf4 Large Pre-B GSE141449 1
Mus musculus, Enrichr library RNAseq Automatic GEO Signatures Mouse

Study: GSE141449
Set type: genes differentially expressed between conditions of a GEO RNA-seq study

Up-regulated or higher (250):
1700048O20Rik, 2810025M15Rik, Abcc1, Abcg1, Abi2, Acaca, Acsl3, Adarb1, Adgrg3, Adgrl3, Adprhl1, Prg3, Angptl2, Ap3s1, Apex1, Atic, Atp1b3, Axin2, Bdh1, Bhlhb9, Bivm, Bmpr1a, Bzw2, C1qbp, Ca12,
Ca3, Cacybp, Capn2, Casp1, Cat, Ccdc38, Cdkn1a, Celsr1, Chchd6, Cndp2, Cnksr3, Cnn1, Coxfa4, Coxfa4l3, Crip1, Crlf1, Cry1, Csf1, Cst7, Ctnnd1, Cyb5a, Cyp51, D630039A03Rik, Dcaf12, Dctpp1,
Dennd11, Dhcr24, Dhrs3, Dntt, Dtd1, Dut, Dyrk2, Eef1e1, Egln3, Eif1a, Elapor2, Elovl6, Erh, Ethe1, Eya2, Fabp5, Fads1, Fads2, Fads3, Fam167a, Fam78b, Fbln2, Fdft1, Fdps, Fgf13,
Fkbp5, Fn1, Fpgs, FUT10, Fyn, Galnt10, Galnt2, Gart, Gca, Gcsh, Gfra2, Glipr1, Gm10177, Gm15387, Gm4332, Gm8203, Gnai1, Gng4, Gstp1, Gstt2, Gsr, Gvin1, Gvin2, H2az1, Hmgcll1,
Hmgcs1, Hnrnpll, Hook1, Hspb8, Hspd1, Hspe1, Htra3, Idi1, Ifi27, Ifi27l2a, Ifih1, Ifit1bl1, Ifitm3, Ighj4, Ighv1-50, Ighv1-72, Il7r, Kank1, Kifap3, Klf12, Lap3, Lat, Lcp2, Lgals3bp, LHFP,
Lrrc8b, Ly6a, Ly6d, Mageh1, Magi1, Magoh, Marcks, Mbd2, Mc1r, Med30, Mtap, Mtus2, Myof, N4bp3, Nav1, Nckap1, Nedd9, Nhp2, Myc, Nol4l, Nop10, Npm3, Nrxn2, Nt5dc2, Nuak1,
Ostc, Oxct1, Pakap, Palm, Pcdh11x, Pcdhga5, Pcdhgb6, Pcp4, Pgr, Plac8, Plekhf2, Plin2, Pls3, Plxna1, Plxna2, Pnp, Pnp2, Poglut2, Ppa2, Ppic, Ppp1cb, Prdx1, Prg2, Prkar2b, Prkca,
Prps1, Psma5, Psma6, Ptpn22, Pus7, Pygm, Rab44, Ramp3, Rdh10, Rgcc, Rnf17, Rpl22l1, Rpl27, Rps12-ps3, Rps15a, Rps27l, Rps6kc1, Rras2, Rtp4, Rundc3b, Satb1, Scd2, Scn4b, Sec24d, Sec61b,
Sh2d5, Sh3bgrl2, Slc19a1, Slc25a1, Slc25a33, Slc45a4, Snu13, Acat2, Sqle, Ssbp4, Stau2, Stk26, Ston1, Syndig1l, Sytl2, Sytl4, Tdrkh, Tenm4, Tgfb3, Tgm2, Tgtp1, Tgtp2, Thbs1, Them6, Thrb,
Tiam1, Tmem59l, Tmem97, Tnfrsf1b, Tnfsf11, Tom1l1, Tomm20, Tomm5, Trgc1, Trpc6, Tspan6, Ttll11, Tuba4a, Tubb3, Txn1, Txnrd3, Uaca, Ufm1, Ugcg, Umps, Wapl, Ybx3, Zap70, Zfp268, Zfp783

Down-regulated or lower (250):
AC149090.1, Acap1, Acox3, Acsbg1, Acsf2, Actn1, Adcy7, Afap1, Ahnak, AIM1, Als2cl, Amotl1, Ankrd6, Arhgap42, Atp13a2, Bahcc1, Bcl2, Birc3, Blk, Bmf, Brwd1, Btg2, Cacna1e, Calcoco1, Capn5,
Card11, Castor2, Cbx7, Ccr7, Cd22, Cd38, Cd72, Cd74, Cd82, Cd93, Cdc42bpg, Cdh24, Cdhr2, Ceacam1, Cerk, Chd2, Chd9, Chn2, Chst15, Clock, Clstn1, Cnbd2, Crhbp, Csf2rb2, Csnk1e,
Ctss, Cybb, Cyp4f18, Daam1, Dennd1c, Dennd3, Dnah8, Dock8, Dok3, Ehd2, Emid1, Endou, Entrep2, Epha2, Ephx1, Eps8, Fam169b, Fcgr2b, Fcrl6, Fcrla, Fgd2, Foxc1, Fundc1, Gas7, Gbp3,
Gbp7, Gdi1, Gimap3, Gimap4, Glcci1, Gng2, Gpcpd1, Gpr132, Gpr137b, Gpr171, Gpr18, Gpr65, Grn, H2-Q5, Hck, Hdac5, Helz2, Heyl, Hhex, Hipk2, Hivep1, Hvcn1, Idua, Ifi209, Ifi30,
Ifngr1, Ighj3, Ighv1-4, Ighv1-9, Ighv4-1, Igkc, Il10ra, Il2ra, Il4ra, Il5ra, Inf2, Inppl1, Insm1, Ipmk, Iqsec1, Irf4, Irs2, Itga6, Itpr2, Kdm7a, Kif21b, Klf2, Lgals1, Lmo7, Lta,
Ltk, Lyn, Mcoln2, Mctp2, Me3, Mid1, Miga1, Mknk1, Mtcl2, Mtor, Myadm, Myl12b, Myl4, Myo18a, Myo7a, Napsa, Ncf1, Neil1, Niban3, Orai2, P2ry10, Pafah1b3, Parvb, Pcdh9, Pced1b,
Pde1b, Pde4a, Pde4c, Pecam1, Phf19, Pik3r6, Pitpnm1, Pla2g2f, Plcb2, Pld4, Plekho1, Plod2, Plxnb2, Prdm9, Prkar2a, Prkcb, Prkcg, Pstpip2, Ptpn14, Ptpn6, Ptprs, Pycard, Rasd1, Rasgrp1, Rassf2,
Rell1, Retreg1, Rftn2, Rgl1, Rmnd1, RP24-560O24.2, Rsph1, Rsph9, Samhd1, Sla, Serinc5, Sestd1, Sgpl1, Sh2d2a, Siglecg, Ski, Sla2, Slamf6, Slc14a1, Slc15a2, Slc28a2, Slco1b2, Slfn5, Smim14, Smoc1,
Sned1, Snx20, Socs5, Sorl1, Sox6, Sp100, Stk39, Sulf2, Svil, Syne2, Tcirg1, Tespa1, Thbd, Thy1, Tifab, Tlr9, Tmem181b-ps, Tmem63b, Tmprss3, Tnfrsf13c, Tnfrsf19, Tpm4, Trib2, Tspan32, Tspyl2,
Tulp4, Txnip, Tyro3, Ube2d1, Umod, Unc13d, Unc5cl, Unc93b1, Uty, Vill, Xlr4a, Xlr4b, Ypel3, Zc3h12d, Zdhhc2, Zfhx2, Zfp182, Zfp512b, Zfp709, Zfp821, Zfp827, Zfp951, Zfp983, Zfp984, Zkscan16
